Gene list: CSTF2
Species: Homo sapiens
Database: Harmonizome dataset CM4AI KOLF21J CRISPRi Gene Perturbation Atlas
Description: cleavage stimulation factor, 3' pre-RNA, subunit 2, 64kDa. This gene encodes a nuclear protein with an RRM (RNA recognition motif) domain. The protein is a member of the cleavage stimulation factor (CSTF) complex that is involved in the 3' end cleavage and polyadenylation of pre-mRNAs. Specifically, this protein binds GU-rich elements within the 3'-untranslated region of mRNAs. [provided by RefSeq, Jul 2008] (NCBI Entrez Gene Database, 1478)
Set type: gene perturbation
Association: gene-gene perturbation associations by differential expression of gene A following perturbation of gene B
Measurement: gene expression by RNA-seq

Increased expression (250):
PLVAP, CAMP, FABP1, MGAM2, CLEC19A, OR10A2, CDKN2B, ELSPBP1, AADACL3, LRRC55, CSTL1, TMEM176B, CYP2E1, EPAS1, TSSK6, GJA4, LY86, EGFLAM, NR1H4, SLC5A7, TREM1, ZSCAN5B, VWA5B2, SLC26A9, KCNJ5,
FETUB, OR4D9, HMX1, ETV2, HES2, GPAT2, PMCH, RHOJ, KRTAP13-4, ZC2HC1B, ISLR2, MYO1G, CAPS, UGT1A9, SCNN1G, REN, BRINP3, PTGFR, TDRD9, NLRP10, SMIM5, PSCA, ANKK1, ADAT3, OR14A2,
SPMAP2L, GK3, MYOCOS, CCDC9B, TLE7, ALDOB, ZAR1, CLDN14, LOC107986837, VGLL2, STX11, CLXN, CALHM5, RTL5, CIMIP4, SSU72L5, TBC1D3I, CSP2, DUSP13B, DEFB109B, LINC02798, MEIOSIN, GARIN1A, TAFA3, PKD2L1,
IFIT1B, GSC, ZAN, MIP, SLC45A2, MYH13, GZMM, BHLHA9, ZNF575, PTGDR2, PCDHA7, ATP2B3, TIMD4, OR2D2, RPSA, OR1C1, FOXC1, IMPG2, TBX10, FAM228A, CLEC6A, DLK1, HAL, PLEK2, PVRIG,
GGN, OR13A1, NOG, DYDC1, OR13G1, CEBPA, MOS, RSPH10B2, HSD11B1, KLHL1, CXCR2, TCEA3, SMKR1, TCF21, CHRFAM7A, ERMN, HS3ST6, C17orf107, GLT1D1, CCDC154, ABCG8, CLIC2, SPATA31E1, PCP2, WFDC6,
CHIT1, ABCB1, CRYBA1, RBM20, AMH, MORN5, PRSS38, LYZ, NT5C1A, RELN, PRDM9, LHX5, PLET1, MAB21L3, FIBIN, DRD2, LMOD2, MUC15, LYL1, IL1B, SLC38A8, NTSR2, PADI1, LAMB3, DRC7,
PCDH20, ACKR3, WNT10B, TGM4, TTC36, OR14A16, EPX, CYP3A43, TRPM8, AMER2, CLCNKA, SERPINB3, C9orf50, GCM2, FLNC, OR52N2, OR51I2, WDFY4, POTEJ, CDCP2, ZNF835, ALOX5AP, DNAH8, TAS2R43, CIITA,
RARG, MAP3K4, TGDS, GET3, CHP1, SEPTIN5, TLK2, CEP128, KIF21A, CREG1, RNF213, SLC16A2, ZNF101, CLBA1, ABTB2, LIN28B, SPMIP6, C16orf89, ACOT12, LGALS14, NPNT, KRAS, SLC22A8, RAB5B, SUMF1,
NTM, MCM4, SRSF4, KMT2C, SLC25A19, CAMSAP2, DONSON, PUS3, CMTM6, LEO1, SLC8A1, XPC, ARHGEF28, LRFN1, PLAAT4, MYO7A, MATCAP1, ACTR6, STK40, PTN, SPON1, CPLX2, GIN1, KCNIP1, FAXDC2,
TARBP1, MICA, SELENBP1, PDCL3, ARHGEF16, ZNF730, LPAR6, DGKB, SLC14A2, MUCL3, ABCG4, CRYGN, RELT, MESP1, LOX, KCTD19, CD96, ABCC2, GPR143, BBC3, IFT52, HIBCH, SLC25A51, HDAC8, CCPG1

Decreased expression (129):
TAS2R19, SLC16A8, UPB1, HCRTR1, EGFL6, SLC6A1, CMTM5, DCAF12L2, GFI1B, POMC, CALCA, SCRT2, DNAH1, RITA1, TMC3, SPHK1, ATP2A1, SP6, MYL5, WDR5B, FGF9, TOP2B, CHL1, SERF1B, CYGB,
AWAT1, SEMA3G, FAM186B, CHRNA9, TRPA1, AMN, ACSBG2, GDPD3, DAPL1, HTR3E, ENKUR, CLDN18, MARF1, CCDC177, CATIP, TEX19, PFKL, MYOT, RANBP3L, MIEN1, EXOC3L1, SHISA8, LEKR1, TUBA4B, NCKAP1,
PHEX, BHLHE41, CHD8, PLA2G15, SGPL1, ARID5A, PSMD1, VAT1, MAGI1, KCNIP2, RTTN, GRPEL1, TMEM191C, RTCA, ARHGAP23, RAP1GAP, ISG20L2, LRIG2, NAPG, IGFBP4, GRHL3, ZIC3, HPSE2, TMEM25, MAPK8IP3,
BAD, AMZ2, ARMC8, RGP1, TSC2, MEDAG, SPATA32, ZNF460, SMIM29, ABCC4, ZMAT4, ZNF493, IMMT, PSMC2, ZSCAN16, ADGRL4, DGKQ, SHISA9, RIOK2, BBS7, BEX5, ACACB, CRTC3, ATAD2B, TPCN1,
PPP2R1A, IL17RB, SLC25A1, NFAT5, UXS1, ANOS1, ADAMTS13, KCNH6, ACTR1B, ZNF324, CISD1, ADAMTS6, RNFT1, MRM2, FILIP1L, NDUFAF8, ARHGAP8, QPRT, TMEM201, ZNF789, SHCBP1, RGN, IL17RE, COX8A, NID2,
CCDC183, ZFP42, PRIMPOL, MTX1
